# CPC014 VCAP 24H-hy-10159-10.0

Organism: Homo sapiens
Source: Enrichr library LINCS L1000 Chem Pert
Set type: genes differentially expressed after treatment with a drug or compound
Resource: https://clue.io/

Up-regulated or higher (100):
- AASS (aminoadipate-semialdehyde synthase)
- ADAMTS8 (ADAM metallopeptidase with thrombospondin type 1 motif 8)
- ADCY2 (adenylate cyclase 2)
- AKR1C2 (aldo-keto reductase family 1 member C2)
- AKT1 (AKT serine/threonine kinase 1)
- ALOX5AP (arachidonate 5-lipoxygenase activating protein)
- ANGPT2 (angiopoietin 2)
- ARHGAP19 (Rho GTPase activating protein 19)
- ARHGAP22 (Rho GTPase activating protein 22)
- ATP8A1 (ATPase phospholipid transporting 8A1)
- ATRAID (all-trans retinoic acid induced differentiation factor)
- BET1 (Bet1 golgi vesicular membrane trafficking protein)
- C5 (complement C5)
- CACNG4 (calcium voltage-gated channel auxiliary subunit gamma 4)
- CAPN10 (calpain 10)
- CCKAR (cholecystokinin A receptor)
- CD40 (CD40 molecule)
- CDKN2D (cyclin dependent kinase inhibitor 2D)
- CEP72 (centrosomal protein 72)
- CHD8 (chromodomain helicase DNA binding protein 8)
- CLEC16A (C-type lectin domain containing 16A)
- CLOCK (clock circadian regulator)
- CNOT7 (CCR4-NOT transcription complex subunit 7)
- CRBN (cereblon)
- CREB1 (cAMP responsive element binding protein 1)
- CRTAP (cartilage associated protein)
- CYP2R1 (cytochrome P450 family 2 subfamily R member 1)
- DBH (dopamine beta-hydroxylase)
- DNMT3L (DNA methyltransferase 3 like)
- DPYSL4 (dihydropyrimidinase like 4)
- DTNA (dystrobrevin alpha)
- FOXC2 (forkhead box C2)
- GFI1 (growth factor independent 1 transcriptional repressor)
- GFUS (GDP-L-fucose synthase)
- GRM4 (glutamate metabotropic receptor 4)
- GRM5 (glutamate metabotropic receptor 5)
- HAVCR1 (hepatitis A virus cellular receptor 1)
- HEXA (hexosaminidase subunit alpha)
- HOMER2 (homer scaffold protein 2)
- HSPA1L (heat shock protein family A (Hsp70) member 1 like)
- HSPG2 (heparan sulfate proteoglycan 2)
- HTR5A (5-hydroxytryptamine receptor 5A)
- ICAM2 (intercellular adhesion molecule 2)
- ID4 (inhibitor of DNA binding 4)
- IFNGR1 (interferon gamma receptor 1)
- IL12A (interleukin 12A)
- IL6ST (interleukin 6 cytokine family signal transducer)
- INHBE (inhibin subunit beta E)
- ITGB5 (integrin subunit beta 5)
- ITGBL1 (integrin subunit beta like 1)
- JPT2 (Jupiter microtubule associated homolog 2)
- KCNMA1 (potassium calcium-activated channel subfamily M alpha 1)
- KDM4A (lysine demethylase 4A)
- KIF22 (kinesin family member 22)
- LAMA2 (laminin subunit alpha 2)
- LAMP2 (lysosome associated membrane protein 2)
- LSM14A (LSM14A mRNA processing body assembly factor)
- MNAT1 (MNAT1 component of CDK activating kinase)
- MVB12B (multivesicular body subunit 12B)
- NFIB (nuclear factor I B)
- NOX1 (NADPH oxidase 1)
- NPAS2 (neuronal PAS domain protein 2)
- NPR2 (natriuretic peptide receptor 2)
- NRTN (neurturin)
- P2RY14 (purinergic receptor P2Y14)
- P2RY2 (purinergic receptor P2Y2)
- PACC1 (proton activated chloride channel 1)
- PAF1 (PAF1 component of Paf1/RNA polymerase II complex)
- PDE4DIP (phosphodiesterase 4D interacting protein)
- PKP3 (plakophilin 3)
- PLCE1 (phospholipase C epsilon 1)
- PLSCR2 (phospholipid scramblase 2)
- PLXDC1 (plexin domain containing 1)
- POLD4 (DNA polymerase delta 4, accessory subunit)
- PPFIBP2 (PPFIB scaffold protein 2)
- PPIA (peptidylprolyl isomerase A)
- PPIL2 (peptidylprolyl isomerase like 2)
- PPP1CA (protein phosphatase 1 catalytic subunit alpha)
- PRCP (prolylcarboxypeptidase)
- PRKCI (protein kinase C iota)
- PSORS1C2 (psoriasis susceptibility 1 candidate 2)
- QKI (QKI, KH domain containing RNA binding)
- RASA1 (RAS p21 protein activator 1)
- RFX1 (regulatory factor X1)
- RNASEH2A (ribonuclease H2 subunit A)
- RNMT (RNA guanine-7 methyltransferase)
- RTN3 (reticulon 3)
- SEC63 (SEC63 protein translocation regulator)
- SLC29A1 (solute carrier family 29 member 1 (Augustine blood group))
- SNAPC3 (small nuclear RNA activating complex polypeptide 3)
- SNX11 (sorting nexin 11)
- SOS2 (SOS Ras/Rho guanine nucleotide exchange factor 2)
- TAF1D (TATA-box binding protein associated factor, RNA polymerase I subunit D)
- TALDO1 (transaldolase 1)
- TANC2 (tetratricopeptide repeat, ankyrin repeat and coiled-coil containing 2)
- TAOK2 (TAO kinase 2)
- TNFRSF11B (TNF receptor superfamily member 11b)
- WFDC8 (WAP four-disulfide core domain 8)
- XBP1 (X-box binding protein 1)
- ZC3H7B (zinc finger CCCH-type containing 7B)

Down-regulated or lower (174):
ABCF1, ACO1, ACSL5, ACTR5, ADAM5, ADAMTS2, ADAMTS9, ADGRB3, ADGRE5, ADPRM, ADRB2, AKAP13, AMD1, AMH, ANKRD36BP2, ANXA11, ANXA2, APC2, APOC4, ARFGEF1, ARL6IP1, ARMC8, ASB4, ASIC1, ASIC3,
ATP5MJ, ATP9A, B3GAT3, BABAM2, BAD, BAIAP3, BCAT1, BEND5, C19orf53, C1QBP, C1QL1, C2CD2, C8A, CADM4, CALR, CAMK2B, CAPN2, CAPNS1, CAPRIN2, CASP2, CASP3, CASP7, CBLB, CD33, CD86,
CDC25A, CDK2, CDKL5, CDS1, CENPN, CER1, CES3, CETN3, CHD9, CHIC2, CHRNA6, CIAO3, CLIC4, CLTCL1, CMPK1, CNGB1, CNOT4, CNTLN, COA1, COG7, COMMD9, CPNE1, CPNE3, CREBL2, CRIPT,
CRK, CRYBB1, CTNNA1, CYB561D2, DEPP1, DHRS2, DICER1, DKC1, DNAI2, DNAJC9, DOK4, DPY19L2P2, DRD3, DUSP3, EAF2, EED, EML3, ERN2, ESRRA, ETNK2, ETS2, EXOC7, EXOSC2, FAM163A, FBN1,
FERMT2, FETUB, FGD1, FGFR1, FGFR2, FLJ11292, FN3K, FPR1, FRMD4B, GABRG2, GATA3, GOLPH3L, GPER1, GRK3, GUCY1A1, H2AP, H2BC5, HCG4, HDGFL3, HECW1, HGF, HMBS, HNRNPL, HROB, ICA1,
IDS, IGFBP1, IGSF3, JMJD6, KIFBP, LAGE3, LSR, MAPK9, MAPKAPK2, METRN, MSH6, MYL9, NGRN, NIBAN1, NUP133, OXCT1, PAK6, PIK3R3, PIP4K2B, PLXND1, PRKACA, PSME1, PSME2, PSMG1, QTMAN,
RACK1, RECK, RETREG2, RPL39L, RRP12, SATB1, SEC61A2, SMNDC1, SNTB2, TARBP1, TGFBR2, TIMM17B, TMEM259, TPD52L2, UBE3B, YJU2, ZC2HC1C, ZMYM2, ZNF862, ZNF91, ZNHIT3, ZNHIT6, ZSCAN18, ZSCAN2
